# SLCO1C1

Organism: Homo sapiens
Source: Harmonizome dataset LINCS L1000 CMAP CRISPR Knockout Consensus Signatures
Set type: gene perturbation
Association: gene-gene associations by differential expression of gene A following perturbation of gene B
Measurement: gene expression by L1000 assay

solute carrier organic anion transporter family, member 1C1. This gene encodes a member of the organic anion transporter family. The encoded protein is a transmembrane receptor that mediates the sodium-independent uptake of thyroid hormones in brain tissues. This protein has particularly high affinity for the thyroid hormones thyroxine, tri-iodothyronine and reverse tri-iodothyronine. Polymorphisms in the gene encoding this protein may be associated with fatigue and depression in patients suffering from hyperthyroidism. Alternative splicing results in multiple transcript variants. [provided by RefSeq, Mar 2009] (NCBI Entrez Gene Database, 53919)

Increased expression (250):
GNAS, CNPY3, NFKBIE, G0S2, ADM, CD200, SLC6A8, CD36, HACD1, SLC2A1, MEF2C, KCNJ16, DIPK1A, CPS1, NNMT, PLAAT3, CTSH, BANK1, RPS4Y1, AMIGO2, HOPX, LTF, KYNU, PLOD2, CXCL9,
KRT17, CD69, PFKP, DNAJA3, DHDDS, ATOX1, S100A8, FGG, FAM162A, ARMCX6, SERPINA1, RFTN1, LBH, SLC25A15, ABLIM3, RGS4, VAMP1, CDK14, CCL5, TACSTD2, SERPINE2, CHMP4A, SLC2A3, CAMK2N1, HGF,
NSDHL, MS4A1, MAN2A1, SORD, CST7, G6PD, LOXL2, SERPINB9, STC2, PLIN2, DNAJC15, SELL, CYB5R2, SLCO4A1, ENO2, MAOA, STX7, MAGEA3, SLC25A6, EPB41L4B, TPST2, APMAP, GATA2, COL6A2, TBC1D9,
COG2, CCNH, COL6A1, PLA1A, HLA-DPA1, RPS27L, BDNF, CDKN1A, ESD, NUSAP1, PHF11, CCL19, TNFAIP8, SOX9, HHEX, KDM5D, LEF1, GSTM3, MARCKSL1, UGT2B28, LSM5, TNS3, CD52, NRN1, BLNK,
CIB1, PPIF, GPX3, ARNT2, BCAP31, KIF2C, IL1RN, GTF3A, BCAR3, FOXE1, SLC38A4, PPARGC1A, IRAG2, HAMP, PTPRM, PLK2, KLRB1, CPB1, GRHPR, FXYD5, PGRMC2, LTB, PLPP1, MLH1, P4HA1,
IDO1, ZFP36L1, RNH1, RIPOR2, FTH1, LIMCH1, HEY1, VCAM1, ABHD10, FN1, CD27, SYNGR2, MPO, DKK1, TIMP3, CTSW, PDXK, NCKIPSD, IFI16, DMD, RTL8C, FAHD2A, NKG7, ADAM19, CX3CL1,
RBPMS, SLC12A8, ADRB2, MBL2, EIF1AY, CHFR, HOMER2, CSRP2, ACD, PIGB, NKX3-1, FCMR, ARF3, PCLO, CXCL10, LECT2, SALL1, ARG1, SDC4, SUPV3L1, NEBL, ITGA3, NAGK, TGFBI, PCLAF,
TMED3, PRR16, ARPC4, SERPINA7, SH3BGRL, INHBB, GJA1, CDH13, IL2RG, NME4, STAG3, TP53TG1, GZMK, DHRS1, BHMT2, SRGN, FAM50A, CCDC88A, CD83, HAL, COTL1, MTARC2, G3BP1, STC1, PAK1,
ENTPD1, FABP4, ZNF185, SERPINF2, FHL1, BHMT, PAX5, CYP4B1, DMTF1, RPA2, HINT1, GGH, GYG1, EPHA2, MRPL57, ORC1, TZMP1, NSA2, SERPINI1, LIMD2, LDB2, HK2, PRKACB, ZMIZ2, ALDH8A1,
PFN2, PLEK, C9, PARP8, L1CAM, NQO2, IGFBP1, GPX1, TCL1A, NR2F1, TSHR, EGLN3, PFDN5, NGLY1, SLC38A1, FGF13, MYBL1, PEX6, FGA, MEA1, QPCT, TNC, LEPR, HSPB8, GABRE

Decreased expression (250):
SFRP4, RNASE1, SELENOP, PEG3, ADI1, PDGFRA, DLK1, PELI1, TSPAN8, WT1, EHF, IL1R1, PTPRN2, HIP1, COLEC12, IFI27, SLC26A2, DAPK1, CASP10, INAVA, FRS2, MT1M, SFRP1, SLC12A2, SYT1,
THBS1, NLGN4X, RAB11FIP1, FAM171A1, TPPP3, BTG2, MEG3, ZKSCAN1, VSIG4, QPRT, AOC1, EGR3, PENK, CLIC5, REG3A, TGFBR3, MYB, CXCL1, RNF144A, IGFBP2, ZDHHC11, MGP, PBK, NPIPB3, ZW10,
BLTP2, GUSBP3, PPP2CB, FBLN5, ASCL1, ATP8B1, RHOBTB3, MEN1, AREG, SCG5, ANKRD10, COQ8A, MDK, TFF3, LAPTM4B, ANK2, ZNF652, SPON1, CRABP2, SUSD6, ALDH1A3, E2F2, ADAMTS1, PCSK1, TUBB2A,
LPCAT1, HOXC6, LGR5, CCP110, LCN2, GAS1, GREB1, AGAP1, ZNF551, PER2, GDE1, SATB2, FRMD4B, ID4, TUBB2B, FCGBP, SERPING1, MMP10, STT3A, SPARCL1, CADM1, FABP5, PRPF8, BCAT1, PDZD8,
MERTK, MCL1, SMC1A, PTN, DPEP1, B4GALT5, DIRAS3, XIC, PDPN, SOX17, C1R, NSG1, MTUS1, CD163, BMP6, NBPF10, CALB1, KLF3-AS1, RESF1, DNAJC6, IRS2, PLAU, PLAT, AEBP1, LPIN1,
DNAJC12, CDK5R1, F2RL1, REV3L, CXCL12, ZIC1, SLC39A8, NBL1, WLS, ZNF106, ZNF160, PDGFRL, IRX5, NKX2-2, LTBP2, PRKAR2B, CEACAM7, APOD, ISLR, GPM6B, PCSK5, GUCY2C, FUT8, FBN1, SCARA3,
PDZD2, MUC16, PHIP, GPR88, PLA2G2A, TPST1, LDLR, MT1E, HAUS2, MBD1, ZNF721, ZBTB20, RPS6KA5, PALLD, CAPRIN1, TMEM164, KLK11, NYNRIN, TCF21, OGN, GLUL, MMP3, MAPKAPK5, COBL, KDM5A,
CFH, TGOLN2, TFF1, TOX3, EMP2, HIPK3, MACF1, SV2C, MSANTD2, RARRES1, OAT, DMXL2, TPBG, WNK1, ASXL2, PSME4, CRISP3, FGFBP1, TMC5, MS4A4A, ETS2, CIT, ZNF264, CNOT4, UBE2H,
MX1, RBBP6, TPM4, LGALS4, ERAP2, ZC3HAV1, FOXC1, SPINK1, NFASC, ATP2A2, UNC13B, INSM1, SLIT2, PNMA8A, ARID4A, TACC1, NOTCH2NLA, MAB21L2, ALDH3A1, TNXB, HSF2, NFATC3, FAM168B, NCOA6, IFI6,
PCSK1N, SGCB, CAMK1D, GAREM1, CREB3L2, PROM1, CRISPLD2, CXCL3, TSPYL1, EDEM3, PLTP, ZNF711, SLC1A3, YWHAQ, IGFBP6, LYVE1, CSNK1A1, LANCL2, ATP10B, TSPAN3, BAZ2B, CDKN2C, FYN, ACLY, CPM

Link: https://ncbi.nlm.nih.gov/gene/53919
